Gene list: CPC008 A549 6H-mls-0327420.0002-10.0
Species: Homo sapiens
Database: Enrichr library LINCS L1000 Chem Pert
Set type: genes differentially expressed after treatment with a drug or compound
Resource: https://clue.io/

Up-regulated or higher (99):
- ADA (adenosine deaminase)
- ADAM17 (ADAM metallopeptidase domain 17)
- AFF1 (ALF transcription elongation factor 1)
- AP1S1 (adaptor related protein complex 1 subunit sigma 1)
- ATP1B1 (ATPase Na+/K+ transporting subunit beta 1)
- ATP2A3 (ATPase sarcoplasmic/endoplasmic reticulum Ca2+ transporting 3)
- ATP6V0C (ATPase H+ transporting V0 subunit c)
- ATXN10 (ataxin 10)
- CAP2 (cyclase associated actin cytoskeleton regulatory protein 2)
- CAPRIN1 (cell cycle associated protein 1)
- CCDC6 (coiled-coil domain containing 6)
- CNPY3 (canopy FGF signaling regulator 3)
- COCH (cochlin)
- COPS7B (COP9 signalosome subunit 7B)
- COPS8 (COP9 signalosome subunit 8)
- CPOX (coproporphyrinogen oxidase)
- CSK (C-terminal Src kinase)
- CYCS (cytochrome c, somatic)
- CYP51A1 (cytochrome P450 family 51 subfamily A member 1)
- DKFZP434A062 (uncharacterized LOC26102)
- DNMT3A (DNA methyltransferase 3 alpha)
- DTNA (dystrobrevin alpha)
- ERO1A (endoplasmic reticulum oxidoreductase 1 alpha)
- FSD1 (fibronectin type III and SPRY domain containing 1)
- GABPB1 (GA binding protein transcription factor subunit beta 1)
- GAPDH (glyceraldehyde-3-phosphate dehydrogenase)
- GJB3 (gap junction protein beta 3)
- HAVCR1 (hepatitis A virus cellular receptor 1)
- HUNK (hormonally up-regulated Neu-associated kinase)
- HUS1 (HUS1 checkpoint clamp component)
- IDUA (alpha-L-iduronidase)
- IFNGR1 (interferon gamma receptor 1)
- IGHM (immunoglobulin heavy constant mu)
- IL12A (interleukin 12A)
- INTS9 (integrator complex subunit 9)
- ITPR1 (inositol 1,4,5-trisphosphate receptor type 1)
- JAG2 (jagged canonical Notch ligand 2)
- KATNA1 (katanin catalytic subunit A1)
- KCNJ12 (potassium inwardly rectifying channel subfamily J member 12)
- KLHL26 (kelch like family member 26)
- KRT4 (keratin 4)
- LAMB4 (laminin subunit beta 4)
- LDLRAP1 (low density lipoprotein receptor adaptor protein 1)
- LHCGR (luteinizing hormone/choriogonadotropin receptor)
- LHFPL6 (LHFPL tetraspan subfamily member 6)
- LIN7A (lin-7 cell polarity scaffold A)
- LONP2 (lon peptidase 2, peroxisomal)
- LRPAP1 (LDL receptor related protein associated protein 1)
- MAP2K2 (mitogen-activated protein kinase kinase 2)
- MARS1 (methionyl-tRNA synthetase 1)
- MT1G (metallothionein 1G)
- MTMR7 (myotubularin related protein 7)
- NBR1 (NBR1 autophagy cargo receptor)
- NCR1 (natural cytotoxicity triggering receptor 1)
- NCR3 (natural cytotoxicity triggering receptor 3)
- NOS2 (nitric oxide synthase 2)
- NPAS2 (neuronal PAS domain protein 2)
- NPHP4 (nephrocystin 4)
- NPHS1 (NPHS1 adhesion molecule, nephrin)
- NRP1 (neuropilin 1)
- NRXN3 (neurexin 3)
- NSDHL (NAD(P) dependent 3-beta-hydroxysteroid dehydrogenase NSDHL)
- NTRK2 (neurotrophic receptor tyrosine kinase 2)
- OGFOD1 (2-oxoglutarate and iron dependent oxygenase domain containing 1)
- PATJ (PATJ crumbs cell polarity complex component)
- PDIA5 (protein disulfide isomerase family A member 5)
- PHC1 (polyhomeotic homolog 1)
- PIGF (phosphatidylinositol glycan anchor biosynthesis class F)
- PMEPA1 (prostate transmembrane protein, androgen induced 1)
- POLR2I (RNA polymerase II subunit I)
- PPFIBP2 (PPFIB scaffold protein 2)
- PPIA (peptidylprolyl isomerase A)
- PRKCI (protein kinase C iota)
- PRNP (prion protein (Kanno blood group))
- PRPF4 (pre-mRNA splicing tri-snRNP complex factor PRPF4)
- PTPN21 (protein tyrosine phosphatase non-receptor type 21)
- RELB (RELB proto-oncogene, NF-kB subunit)
- RFC5 (replication factor C subunit 5)
- RGS9 (regulator of G protein signaling 9)
- RTN3 (reticulon 3)
- SLC29A1 (solute carrier family 29 member 1 (Augustine blood group))
- SYNRG (synergin gamma)
- TAF4 (TATA-box binding protein associated factor 4)
- TAF6 (TATA-box binding protein associated factor 6)
- TALDO1 (transaldolase 1)
- TANC2 (tetratricopeptide repeat, ankyrin repeat and coiled-coil containing 2)
- TAOK2 (TAO kinase 2)
- TAX1BP1 (Tax1 binding protein 1)
- TERF2IP (TERF2 interacting protein)
- TES (testin LIM domain protein)
- TGFB2 (transforming growth factor beta 2)
- TGOLN2 (trans-golgi network protein 2)
- TM4SF1 (transmembrane 4 L six family member 1)
- TM9SF1 (transmembrane 9 superfamily member 1)
- TOX (thymocyte selection associated high mobility group box)
- TRPM3 (transient receptor potential cation channel subfamily M member 3)
- UCP3 (uncoupling protein 3)
- VAMP1 (vesicle associated membrane protein 1)
- XK (X-linked Kx blood group antigen, Kell and VPS13A binding protein)

Down-regulated or lower (43):
ABHD2, AFM, AMZ2, AP1M2, APOC4, ARHGAP25, ASB4, ASGR2, ASH1L, ATF7IP, ATP2B4, ATXN7L1, AZGP1, BBS4, BBX, BCAT1, BMP2K, BPIFA1, BRCA2, CACNB1, CCDC93, CCHCR1, CCND3, CDC40, CDC42BPA,
CDK19, CEP135, CHERP, CIB2, DYRK1A, ECHDC1, GABRA4, GCAT, GLO1, GTF2E2, HADHA, HSPA13, NIPSNAP1, PLEC, PTPRA, RAB27A, SZRD1, TNFRSF4
